# BRD-A93236127_-666_MCF7_6.0_h_10.0_um

Organism: Homo sapiens
Source: Harmonizome dataset LINCS L1000 CMAP Signatures of Differentially Expressed Genes for Small Molecules
Set type: small molecule perturbation
Association: gene-small molecule associations by differential expression of gene following small molecule perturbation
Measurement: gene expression by L1000 assay

Increased expression (110):
1060P11.3, ADM, AKAP8L, AKR1C3, AMOTL2, ANXA3, AREG, ARPP19, ATF3, ATP1B1, AXIN1, BACH1, BHLHE40, BRD4, BTG3, CCN1, CCN2, CCNL1, CD8A, CITED2, CLIC5, COL4A2, CREM, CSGALNACT2, CST6,
CXCL10, CXCL11, CXCL14, CYP1A1, DHCR7, DUSP1, DUSP4, EGR1, EREG, EZR, FGFBP1, FOS, FOSB, FOXO3, FST, GADD45B, GATA6, GEM, GLS, H1-2, H2BC12L, H2BC5, H2BC8, HBEGF, HBP1,
HES1, HMGCS1, HSPA13, ID4, IER2, IER3, IFITM1, IGFBP3, IL13RA2, INHBA, INSIG1, ITGA8, JUN, JUNB, KDM3A, KDM6A, KDM6B, KLF10, KLF6, KLK5, KRT6B, LDLR, LDOC1, LRRC15, MCL1,
MXRA5, NFKBIA, NPC1, NR4A1, NR4A3, NUP58, NXN, PLOD2, PPP1R15A, RGS1, RGS16, RGS2, RHOB, RIT1, RND3, RRAS2, SAMSN1, SERPINB2, SIK1, SINHCAF, SOX4, SULF1, TCF7L2, TGFBR3, THBS1,
THBS2, TIPARP, TSC22D2, TSKU, TUFT1, TXNIP, WEE1, ZFP36, ZFP36L1, ZNF430

Decreased expression (61):
ADD3 AGR2 ALDH3B2 ANP32A APPBP2 ATMIN ATP2B2 B3GNT1 BDH1 BRCA1 C14orf132 C1RL C6orf62 CANT1 CBR3 CBS CCDC85B CHL1 COG2 CRISP3 CRYBG1 CSK DDX17 DNAJB1 ELP1
F12 FBXO9 HMGCS2 HSPA1A IDH1 INTS3 LTA4H MAP2K6 MAT2A MATN2 METTL13 MGAT2 NMRK1 NOL3 PCYOX1L PIK3C2B PKM PMS1 POLG2 PRR7 PSMG1 PURA RRS1 SEH1L SPDEF
SPINK1 STEAP3 TCFL5 THYN1 TRAK2 TRMT1L TSPAN8 USP34 UTP14A XBP1 XPOT
